Prestwick-1083-2976
Homo sapiens, Harmonizome dataset CMAP Signatures of Differentially Expressed Genes for Small Molecules

Set type: small molecule perturbation
Association: gene-small molecule associations by differential expression of gene following small molecule perturbation
Measurement: gene expression by microarray

Increased expression (98):
ABTB2 ACACB ADGRE1 AGPAT3 AHDC1 APBA3 ARHGDIA BLTP1 BTF3P11 BTG3 C1orf105 C3orf36 CAPN3 CAPN9 CASP10 CAV2 CDC25C COLQ CRAT CRTC1 DMWD DNAJB2 DNMT3A EPHB4 EXOC7
FGFBP1 FZR1 GABRR2 GATA2 GIT1 GRK2 GRM7 H2AC13 HAAO HCFC1R1 HNF1A HOXA4 HOXC8 HYAL2 IDH3G IL2 INO80D ITGB4 ITPKC KIF1A KLHL22 KRT23 LAMC2 LMNA LRRC15
MEFV MLPH MMP14 MTA1 MUC3B NR2E3 NT5DC3 NUDCD3 PADI2 PAPPA PAX3 PCGF2 PDE12 PDLIM2 PIDD1 PITPNM1 PLA2G6 PLCD1 PLEKHG3 PODNL1 PTCRA PTEN RAB3IL1 RASAL2 RASGRP2
RNF5 RPS6KA4 SDHB SIX3 SMTN SOX12 SPTB SRCAP SRPX2 STXBP6 TBX5 TFF2 TGFA TJAP1 TMEM134 TRIM29 TSR3 UROD WNT16 XRCC4 ZNF324 ZNF710 ZNF783

Decreased expression (99):
- ABHD18 (abhydrolase domain containing 18)
- ACVR2B (activin A receptor type 2B)
- AKTIP (AKT interacting protein)
- ANKRD13C-DT (ANKRD13C divergent transcript)
- ANKRD55 (ankyrin repeat domain 55)
- AOAH (acyloxyacyl hydrolase)
- ARRB1 (arrestin beta 1)
- ASAP1 (ArfGAP with SH3 domain, ankyrin repeat and PH domain 1)
- ASB13 (ankyrin repeat and SOCS box containing 13)
- ATAD5 (ATPase family AAA domain containing 5)
- B3GNT2 (UDP-GlcNAc:betaGal beta-1,3-N-acetylglucosaminyltransferase 2)
- BORA (BORA aurora kinase A activator)
- CAPRIN2 (caprin family member 2)
- CBY1 (chibby 1, beta catenin antagonist)
- CDIPT (CDP-diacylglycerol--inositol 3-phosphatidyltransferase)
- CEL (carboxyl ester lipase)
- CEP97 (centrosomal protein 97)
- CHAC1 (ChaC glutathione specific gamma-glutamylcyclotransferase 1)
- CHIC2 (cysteine rich hydrophobic domain 2)
- CHM (CHM Rab escort protein)
- CHML (CHM like Rab escort protein)
- CHMP7 (charged multivesicular body protein 7)
- CWC25 (CWC25 spliceosome associated protein)
- CWF19L1 (CWF19 like cell cycle control factor 1)
- DDA1 (DET1 and DDB1 associated 1)
- DLEU2 (deleted in lymphocytic leukemia 2)
- DNA2 (DNA replication helicase/nuclease 2)
- DNAAF2 (dynein axonemal assembly factor 2)
- DNMBP (dynamin binding protein)
- DTWD1 (DTW motif tRNA-uridine aminocarboxypropyltransferase 1)
- E4F1 (E4F transcription factor 1)
- EIF2S3 (eukaryotic translation initiation factor 2 subunit gamma)
- EMD (emerin)
- EXOC5 (exocyst complex component 5)
- FKBPL (FKBP prolyl isomerase like)
- GCLM (glutamate-cysteine ligase modifier subunit)
- HK1 (hexokinase 1)
- HLA-DMA (major histocompatibility complex, class II, DM alpha)
- HMGB3 (high mobility group box 3)
- HRAS (HRas proto-oncogene, GTPase)
- HYOU1 (hypoxia up-regulated 1)
- IFIT2 (interferon induced protein with tetratricopeptide repeats 2)
- IKZF5 (IKAROS family zinc finger 5)
- ITPRID2 (ITPR interacting domain containing 2)
- JRKL (JRK like)
- KCTD20 (potassium channel tetramerization domain containing 20)
- KDM7A (lysine demethylase 7A)
- KIF18B (kinesin family member 18B)
- KRCC1 (lysine rich coiled-coil 1)
- LINS1 (lines homolog 1)
- MAFB (MAF bZIP transcription factor B)
- MAP3K20 (mitogen-activated protein kinase kinase kinase 20)
- MBTPS2 (membrane bound transcription factor peptidase, site 2)
- MCM9 (minichromosome maintenance 9 homologous recombination repair factor)
- MECR (mitochondrial trans-2-enoyl-CoA reductase)
- MED9 (mediator complex subunit 9)
- NLRX1 (NLR family member X1)
- NMD3 (NMD3 ribosome export adaptor)
- NME6 (NME/NM23 nucleoside diphosphate kinase 6)
- NPIPB3 (nuclear pore complex interacting protein family member B3)
- NQO2 (N-ribosyldihydronicotinamide:quinone dehydrogenase 2)
- OTUD3 (OTU deubiquitinase 3)
- PCTP (phosphatidylcholine transfer protein)
- PECR (peroxisomal trans-2-enoyl-CoA reductase)
- PNOC (prepronociceptin)
- PSAT1 (phosphoserine aminotransferase 1)
- QDPR (quinoid dihydropteridine reductase)
- R3HCC1L (R3H domain and coiled-coil containing 1 like)
- RBM4B (RNA binding motif protein 4B)
- RBM7 (RNA binding motif protein 7)
- RIDA (reactive intermediate imine deaminase A)
- RNF113A (ring finger protein 113A)
- SEC24B (SEC24 homolog B, COPII component)
- SERINC5 (serine incorporator 5)
- SP1 (Sp1 transcription factor)
- STAM (signal transducing adaptor molecule)
- SURF2 (surfeit 2)
- TARBP2 (TARBP2 subunit of RISC loading complex)
- TEP1 (telomerase associated protein 1)
- TET3 (tet methylcytosine dioxygenase 3)
- THOC1 (THO complex subunit 1)
- TMEM106B (transmembrane protein 106B)
- TMEM242 (transmembrane protein 242)
- TMOD3 (tropomodulin 3)
- TOGARAM1 (TOG array regulator of axonemal microtubules 1)
- TPRA1 (transmembrane protein adipocyte associated 1)
- TRAF6 (TNF receptor associated factor 6)
- TRIM36 (tripartite motif containing 36)
- TRMT11 (tRNA methyltransferase 11)
- TSPYL2 (TSPY like 2)
- URB2 (URB2 ribosome biogenesis homolog)
- VPS54 (VPS54 subunit of GARP complex)
- WDR33 (WD repeat domain 33)
- YY2 (YY2 transcription factor)
- ZDHHC24 (zDHHC palmitoyltransferase 24)
- ZMAT3 (zinc finger matrin-type 3)
- ZMPSTE24 (zinc metallopeptidase STE24)
- ZNF354A (zinc finger protein 354A)
- ZNF573 (zinc finger protein 573)
